# CRCGN015_HEPG2_48H:I06

Organism: Homo sapiens
Source: Harmonizome dataset Carcinogenome Chemical Perturbation Carcinogenicity Signatures
Set type: small molecule perturbation
Association: gene-small molecule perturbation associations by differential expression of gene following small molecule perturbation
Measurement: gene expression by L1000 assay

monoethylhexylphthalate 11.22 um perturbation at 48 h in HEPG2 (Carcinogenome)

Increased expression (908):
AMDHD2, SPAG4, CLDN15, CCL5, TIMM17B, GNAI1, CD3E, BAD, SMIM40, TNFAIP8, NANOS3, TRAPPC6A, IRAK4, MBTPS1, FKBPL, SPAG7, ACTR6, ICE2, GZMA, EXOC2, ITK, UBP1, MNAT1, WDR46, CD2,
AOAH, SLAMF7, TMEM100, EED, TCF21, BMP6, GZMK, PRKCQ, IL10RA, S100A1, KATNA1, RAB1B, RIC8B, SLC9A5, ADTRP, NAV3, CCS, AMFR, ARL2, MMP23B, GIN1, ETV2, BGLAP, NAALADL1, FIP1L1,
STAT4, DIO3, MCRS1, AIM2, TMED1, GFI1, CTSO, ADAT1, MLC1, NHERF1, JAK2, ZNF518A, ZNF267, FUT5, CXCR3, ATXN7L1, CIB2, RNF122, ZNF76, TMEM106C, CD5, ZNF586, PHKG2, PRMT7, COPS4,
TNIP3, CHMP1A, N4BP2L1, RPA4, NKG7, SULT1C4, PRPF18, SMARCAL1, TTC33, TNFRSF17, SRC, OR7A17, LAX1, RHOF, DPY19L4, ATG101, RNF113A, CUTA, TOX3, FYB1, WDR25, IL15, CCDC88C, TTC28, PHEX,
HDAC3, ARL2BP, RGS2, VPS9D1, SPART, GZMB, CUL7, TMEM160, STAT5A, TARP, CRYGB, WNT2B, WWOX, PTGS2, TRAPPC2L, MAGED2, PFKFB2, AMHR2, EIF1AY, DNASE1L2, BNIP1, APLNR, IL36G, PRDM1, MAGED4B,
LIPT1, PRR5, TENT5C, PALB2, CMTR1, MACROD1, NR0B1, BCL7C, S100G, SERPINE2, EXTL2, CD300A, DNAL4, PDE1B, DENND4A, NECAP2, KIAA0513, MDFIC, FCGR1A, EMILIN1, ARAF, UBE2A, MMP15, RNASEH2B, RPS6KA4,
ZNF26, PLA2G3, ABHD14A, PLAC1, TMEM126B, MAP3K3, EIF2D, ZNF672, SMPD3, NLGN4Y, CUTC, CHRNA9, SELPLG, IRF1, SUSD5, CER1, ABRAXAS2, NAP1L3, PDGFRA, LCT, RASA4B, WDR44, KRTAP5-3, IL2RB, PARP3,
MAGEL2, SNRPN, ALOX12B, RAB25, RSPH14, IL7, GPATCH1, AP1M2, IL2RG, IP6K1, HBQ1, DDX24, CD48, SPAG1, CD247, ADRA2A, KPLCE, LHX1, GALNT10, IL36RN, UGT2B15, CRISPLD2, PLCD1, AMPD1, ITGAL,
ZMYM1, VIPAS39, ANXA13, ZNF764, RSAD1, HSD17B8, NYNRIN, CHST2, TRIP12, CYP19A1, TMEM135, SLC30A10, CCL19, ARL14, ZNF184, KLRC1, CASP5, FBXL5, MPIG6B, NUP43, CPQ, ATG2A, ZSCAN18, TNFRSF25, BTN2A2,
CLN3, KLHL36, FCGRT, MYBPC3, DENND10, MYO19, PIM2, CBLIF, AGR2, SPIN2B, HYAL4, APOL3, GPR20, GCNT3, ABCC4, KRT9, TNFSF4, CYP7A1, VSTM4, SPATA2L, HLA-DRB3, SLC9B2, ARHGAP17, TCTN3, CD8A,
MON1B, PLEKHG5, ADAMDEC1, NDN, APRT, TPK1, BATF3, STK32B, IKZF1, CENPM, BCL2A1, XRCC4, NSMCE4A, APOL6, KNOP1, AP1AR, CCL8, LAMC3, ODAD2, THAP12, ADA, ACO2, RNF11, UGT2B17, IL18R1,
IGSF6, POLR3C, ICAM2, XPNPEP1, OR1D4, ZCCHC24, GFRA1, IKBKE, AKR7A3, CPLANE2, TMEM14B, CPZ, NLRX1, GPR171, MNDA, KLHL7, JMJD4, KATNBL1, GPD1L, ECI2, SGCG, MAGED1, TDRD3, ISLR, FBXW4,
METRN, OR3A3, TFF3, FAM53C, GLB1, ANAPC10, BCL2L14, SLC61A1, ANTKMT, DENND1A, SMG6, TRIM27, COMMD3-BMI1, HEPH, SNRPC, CYBA, PRRG2, ATP4B, METTL4, GCC1, CINP, GTF2H1, ACTA1, BRMS1L, SLC24A1,
RPP40, HOXA1, LIM2, EIF5AL1, XCR1, TICAM1, CXCL11, DENND1C, TTC23, CXCL9, PLAC8, RPAP3, TNFSF12-TNFSF13, INTS5, IFT52, CA10, ASB13, NIPSNAP2, PTPN2, ARHGEF5, VPS50, DGCR6L, HINFP, IL26, GALK1,
RPS6KC1, CXCL13, SERTAD3, THYN1, SLC25A24, ANKRD40CL, DMAP1, VPS54, PRPF39, LCMT1, CENPC, TRAF3IP3, DCTPP1, RNF8, PRDM11, SPG7, CD3D, P2RY14, SULT1B1, POLR2G, CCN6, BCORL1, NOC3L, POLG2, ADRB1,
GPATCH3, PSPN, TFF2, CD1D, HIVEP1, CEPT1, PIK3CG, CAMK1G, GIMAP5, B3GALT5, GSTM2, FBXL15, CXCR6, CENPS-CORT, USP9Y, COPZ1, RBMX2, SOX17, CTF1, EBI3, GIPC2, ACSM3, YIPF2, NUDT2, SUB1,
NHERF4, SIRT5, SELENOW, SH2D1A, IHH, LSM2, TARBP2, PUS7L, PPCDC, AGPAT1, BLOC1S1, TMEM186, NPY1R, CRTAM, DOCK2, OR1G1, MTHFSD, ACO1, MPPE1, ITM2C, NAA40, XPO6, APBB1, APEX2, ZBTB22,
ALG6, KCNE2, CD2AP, DCAF11, HERC5, DZIP1, BAK1, PTCRA, CNTLN, CTC1, NOC4L, PLAG1, TASOR2, TASP1, NPY5R, POLA2, B3GAT3, METTL18, TBC1D9, ALDH18A1, MARCHF8, PLXNC1, EXT2, FES, THUMPD1,
ZNF410, PLAAT4, CCDC169-SOHLH2, PRB3, STIM1, DHX8, STX11, JMJD7, ARFGAP2, ZMAT5, IRF2, COQ4, FPGT, S1PR2, METTL1, DOCK6, DBNDD2, KCNJ10, SEC22A, MYB, CXCL10, PLEK, GNPTAB, SLC25A17, VPS35L,
BTN3A1, GRAP2, FOXL2, IFI35, PLCE1, ATF7IP2, NDC80, C1GALT1C1, MYL6B, RIOK2, CSF2RB, ZNF688, NSMAF, CPPED1, FRG1, ANKMY2, BATF, ADGRA2, YTHDF2, ZNF428, PITX2, DNAJC1, RETREG3, ALG11, IRX5,
STX5, VPS51, REV1, TBC1D10B, SERPINB6, TCF25, LGALS13, BICD1, TIMM8A, RAMP3, UBXN8, SLC39A4, SOX18, FAM110D, FAM114A2, SH2D2A, ITPR1, NID2, CNPY2, TRPC4AP, PRKCZ, LYRM4, ACR, SYNE1, CCDC106,
COL2A1, UFSP2, DOCK10, KLK14, TNFSF8, KIN, PTPN20, DCLRE1A, ZNF467, H4C7, ZNF532, MYO1A, GIMAP6, NR1I2, KLF10, TRDMT1, MCTS1, TBX21, PYHIN1, IL5RA, AAGAB, PEX2, B3GNT4, SLC44A4, MEPCE,
SYTL2, CCL11, LRIG3, CCR8, PLEKHO2, PDIA2, CSAG2, PARPBP, HMG20A, NEK4, HIBCH, CTDSP1, RNF10, BBS1, AURKC, SATB2, HOXC5, APOO, ACE2, ZNF248, MCMBP, NR5A2, NPAS3, RPP30, GTF2H5,
EGR4, NUDT9, TLR8, GPR88, FARS2, EPHA1, ADGRE1, CMKLR1, GJA4, OVOL3, SHOX, HYAL2, SRSF8, GRIA4, FOSB, WDR4, ZZZ3, AKR1B10, SORCS3, AAMDC, LRRC19, NAA60, TLR1, MMRN2, FAM204A,
MYO7A, NOD2, PSPC1, HSD17B14, MICB, DPM2, TEAD3, LRRC31, ARL4A, TMEM134, NTS, MRLN, RHBG, HLA-DOB, C1QL1, PRMT2, GZMH, LRCH1, QKI, ETNK1, FASLG, FIBP, ZNF263, ZBTB24, SAR1B,
LLGL2, NSF, WDR43, NUBP2, NUP37, CDIPT, VILL, MAP1LC3C, EHD1, WDTC1, MRPS7, PTPRD, RHOH, RALGPS2, KRT33B, KLRC3, GALNS, RBM12, FLRT1, PLA2G2D, P2RX7, HRH3, PRKCB, KLHL18, ARHGEF9,
BMPR1B, RBL1, EPHB1, DGKZ, STEEP1, GSTM3, RAB27A, CAMKK2, CDYL, PLSCR3, RESF1, DNAJC22, RRS1, TRIP4, CDK10, TEX264, CD96, HOXD13, FLNB, SCAMP5, TMEM8B, CD36, SRRD, EXOSC9, CAPN5,
KLRD1, RWDD2A, TMEM121, OGFOD3, ARTN, RHOC, RNF111, RNF5, LAG3, PRAMEF13, OXT, MICU1, CT55, OCEL1, CLDN14, AKR7A2, RABGAP1L, CD28, PLK3, AIMP1, LAIR2, HIKESHI, LMO7, UBXN6, RALGPS1,
CD160, MEN1, TRMO, CLSTN2, MED18, POF1B, WNT2, H2AC4, INTS14, HS1BP3, AVPR1B, MAP1LC3B, LYPLA2, GIMAP4, MAEA, NR1H3, RAB32, ZNF587B, PARP11, CITED2, PBXIP1, RNF144A, CRYM, ABTB2, MKS1,
GAB2, CRNKL1, PISD, GPALPP1, FGF13, KDM5D, NEO1, ELMO2, MYBBP1A, CASP4, GUCA1B, MEP1B, TRIM44, HHLA2, CSPP1, CSGALNACT1, PDE6G, HSD17B2, IL17B, DNAJC24, KRT24, ARHGEF17, ING1, HTR6, CPVL,
NEDD4, RASGRP1, ZSCAN26, PTGIS, TAS2R1, WAS, RPS26, TRAT1, CD7, SOCS1, SLC66A3, ANKRD49, LY75-CD302, PDE9A, BICRAL, XPA, SLAMF8, RALGAPB, CDK5RAP1, FLRT2, NAAA, LDLRAP1, ERCC6L, WDR18, UBXN1,
IDO1, SULT1A2, PAPSS1, KDM3B, TFF1, IL18RAP, NUDT6, DGKI, ADNP2, SCAF8, WTAP, MRTFB, LINC02210-CRHR1, APTX, HAS2, MATN2, PRKAG1, MARCHF1, TRIM6-TRIM34, ZNF154, EFEMP2, PBLD, LSM8, DCHS1, MICU2,
SLC26A3, MYO5A, CCR5, RBM26, PEX3, AQP6, CASS4, APOBEC1, CEP290, ZNF200, LDAH, TTC27, ATP4A, TMEM223, CSTPP1, TMEM143, IQCB1, EFL1, ATG13, MYO1F, ZNHIT6, CABP5, NOVA1, NIPSNAP3B, SCO2,
TRANK1, CDC73, NKX2-5, PLAGL1, KLRG1, B9D1, CD40, AGPAT4, RITA1, DIABLO, TNFRSF9, LTA, SLCO5A1, COX8A, CCNJ, TSPOAP1, GPR183, CLDN18, KRT34, HAUS3, IDE, PALM, NPPB, TIMM9, ZC3H13,
NINL, CDC25C, ENPP4, SGCD, OR1A1, FRAS1, IDH3A, PDCD2, PARD6A, DXO, CCR2, KRT31, RMDN1, LY9, LIPF, THAP3, TBL3, OCLN, PHF11, GRIP2, CCN4, PPP2R1A, SPC25, ARF5, PINLYP,
NTHL1, BCCIP, OASL, PLCG2, SIL1, CASP6, TLE3, CCDC9, DRC11, ANXA6, NOD1, RINT1, WT1, TNS2, KBTBD4, METTL9, FGL2, DENR, CAMK2B, TSPYL1, HRH2, RIPPLY3, STIL, ETV1, PHLPP2,
WAPL, SCN4A, IL7R, SIRT3, TP53TG5, ACTC1, FDXR, TFB1M

Decreased expression (514):
CXADR, MT1X, NME1, MT-ND5, MAT2A, TMEM230, MRPL19, SLBP, YBX1, CALM2, GNAS, HSP90AA1, PLIN2, DPYSL2, PCNA, CEMIP2, LAPTM4A, RPRD2, LYPLA1-TCEA1, CRK, VDAC1, GTPBP3, PLOD3, RUVBL1, SSBP1,
SLC38A2, MRPL44, TEAD1, SRP14, PSMD10, MKNK2, OXA1L, SNRPE, YWHAQ, DIPK1A, EIF2AK2, CLIC4, PROM1, POLR3F, ECM1, CD74, MTHFD1, MACROH2A1, AUP1, MAFG, PSMA6, PSMB7, USP6, GPS2, PCBP1,
TFRC, SLC5A6, HPRT1, PRPF4, SLC35G2, PSMB4, ZCCHC2, CHGB, L1CAM, CDC20, HERC2, PABPC4, TBC1D8B, SLC7A2, CTPS1, DNAJB6, EHBP1, DDX19B, IGFBP7, UBE2V1, UBA52, DZANK1, HNRNPA2B1, MAB21L1, IMMT,
MCFD2, RLIM, PECR, HPCAL1, KIZ, EIF4G1, LPCAT3, TXNL1, CANX, PABPC3, SCG2, MCM4, HSPD1, KIF1A, TRIM56, NEFL, SNRPG, STEAP3, GTF2A1, TEX261, TUBB4B, ZFHX4, KLF7, TIMCC, HNRNPF,
KPNA2, B3GNT3, VPREB1, TKT, PRODH2, PFN1, PSMD2, FAF2, INSM1, AOX1, OGFOD1, CUL1, BORCS8, GNG4, LYPLA1, SIKE1, NME2, TAGLN2, TACR2, MICAL1, PSMB5, TUBA3C, AKIRIN1, ITGA2, REEP1,
LRRC37A3, ASAP2, DDX39A, MCM7, FABP3, POMP, COX5A, NEFM, RTN4, ADRM1, XPO7, CPAMD8, MAFF, ALDH1B1, ETFB, UBA3, TUBA3E, EXPH5, HEG1, NUAK1, CDK2AP1, TUBA4A, TUBB2B, MARK1, FBXW11,
CPOX, FLCN, POGK, EHMT1, BCAP31, EIF3H, ALOX15, KHSRP, TAF9, ITGA7, KCMF1, RNF220, ARSL, TBCA, ZYX, SDHA, IREB2, PODXL, GTPBP2, TXLNG, UBXN7, MPV17, PXDNL, CSRP2, TAGLN3,
RNF44, PRPF3, MMADHC, PSMD4, AMACR, PSMD6, ALAD, GTF3A, TJP2, YEATS2, EIF4A2, ZFHX3, NOL4, TSHZ2, BCOR, TMA7, PTPRU, ADH1B, RFTN1, IL17RB, VSNL1, ATP8B1, RYBP, SUGCT, PAMR1,
CD9, SINHCAF, PLEC, IPO4, MDH1, NDUFS2, OSBPL10, NCSTN, ABCB4, GADD45G, KHDRBS3, TMED9, AOPEP, METTL3, LIMS1, ASPN, MBOAT2, CERS2, MAPT, CYB5R2, IGLL1, DNASE1L1, CEP112, TBC1D3G, MAB21L2,
WDCP, NDUFA9, HNRNPAB, PSMB2, CDC42EP3, ZNF85, SPG11, USP9X, HSPA9, INHBB, PTMA, UPB1, DND1, HLA-A, TCL1A, OAS3, CDCA8, APMAP, CAB39L, DEGS1, OLFML2A, PSMC1, GTF2F2, PTDSS2, TGFBI,
CEMIP, RBPJ, SHISAL1, ZFAND5, TUBB2A, ZFP36L2, LECT2, SYBU, TLN1, SBF1, LRRFIP1, MYO18A, LXN, ATP5MC3, ZNF93, ALDH8A1, CACNA2D1, PLS3, CCT5, RTL8C, ZFYVE21, PWWP3A, TOR1B, ZNF611, CYTL1,
TPPP3, TIMP3, TPCN1, MYH7B, HNRNPK, BZW1, RHEB, HSPE1, MT1E, RDX, DDX1, SLC23A1, VDR, SMG1, PCDH8, MSTO1, HNRNPH1, HINT1, RBBP9, IL24, SLC6A15, AHSA1, IFI44L, STAG3, AKT3,
ZC3H4, SLC17A5, ARPC5, ADAR, SDCBP, CLUH, ZNF675, TNP1, UBE2Q1, SULT4A1, SLC9A8, POLE3, CERT1, CCT2, PLPPR4, TBCCD1, ARHGAP35, ARK2N, LPL, LARP1, SZT2, SLC2A1, TNFSF15, RAB3A, IMP4,
FAM131B, DDTL, GPR3, GPSM2, TGOLN2, PSMD14, COXFA4, MRPL9, AP2M1, PSMD12, RFC4, GABRE, OXR1, NUSAP1, NPIPB5, MX1, ANKH, MSX2, ENY2, CTNNA2, NDRG4, DDX11, ASS1, SEPTIN9, CREB5,
ZSCAN9, GFI1B, MSH6, CNBP, MCM6, RAD21, KRT4, LGI1, KRT23, SRP9, ACTR3, RELN, NOP56, GGCT, RSPH6A, CCN5, AQP1, TRAPPC12, RPL35, BCS1L, UFD1, RGCC, IFITM3, BCAR3, OLR1,
EHD4, EPAS1, CDC25B, FLNA, LRRC47, PPM1G, PPA1, ITGA1, RHOBTB2, NUDC, ZNF669, NDUFB4, CYP2J2, RPL8, MTX2, STARD7, PLEKHA1, TNFRSF10B, WHRN, FASTK, NALF1, SOX11, POTEF, SDHC, COX7A2,
UPF1, VPREB3, SDC1, XRCC2, COX6B1, UBA2, TH, TCP11, CCNL2, RUVBL2, MAPRE3, SMC1A, NCAPH, ANP32B, ACTR2, EPB41L4B, GNA13, PRRG4, MRPL15, SPRY4, UBAP2, THBS2, LY6E, YWHAE, ATAD2,
ATF4, ELAVL2, SF3A3, ABHD17B, CAMLG, MNT, NONO, PPID, XPNPEP3, HMBOX1, PRR11, CTSD, ACTR3B, UNC50, TRPV6, PTMS, PABPN1, LUM, KRT76, DBH, TNFRSF11B, ATP6V1F, SLC6A14, R3HCC1L, NDUFA10,
ABCB1, SUGP2, IRAK1, CLK4, ATL2, SMURF2, GJD3, AHR, DAND5, ERVMER34-1, MARCHF6, DDX3X, DOCK3, QARS1, SLC6A3, WNT5B, MAVS, CAP1, SF3B1, ELAVL4, HNRNPU, CXCL14, CEACAM1, CYP4F3, DUSP28,
CBFB, CD24, CYP39A1, CRY2, OAS1, STIP1, PSMC4, PPEF1, S100A7, RPS25, ZNF721, ATP6V1G1, RPL38, KTN1, ALDH3A2, ZNF562, IGF2BP3, SEC23B, ZNF692, KANSL3, RAD23B, GGH, ACTG1, TAF2, SMAD1,
RAB1A, LMO3, SCG3, ACYP1, CTNND1, CALCB, SLC34A2, UBC, ANK1, EEF2, SEC62, MEFV, ZNF160, LYPD3
